AB-51-WV08_1uM
Homo sapiens, Harmonizome dataset NIBR DRUG-seq U2OS MoA Box Gene Expression Profiles

Dose=1uM, GW9508, Free Fatty Acid Receptor 1 (FFAR1;FFAR1 agonist;GPR40) Agonists targeting FFAR1 (Novartis, 11595431)

Link: https://pubchem.ncbi.nlm.nih.gov/compound/11595431
Set type: drug perturbation
Association: gene-drug perturbation associations by differential expression of gene following drug perturbation
Measurement: gene expression by RNA-seq

Increased expression (13):
- RPLP1 (ribosomal protein lateral stalk subunit P1)
- BLVRB (biliverdin reductase B)
- TRMT112 (tRNA methyltransferase activator subunit 11-2)
- SRMS (src-related kinase lacking C-terminal regulatory tyrosine and N-terminal myristylation sites)
- EIF3G (eukaryotic translation initiation factor 3 subunit G)
- HSPB1 (heat shock protein family B (small) member 1)
- CDC20 (cell division cycle 20)
- CCT7 (chaperonin containing TCP1 subunit 7)
- UQCC3 (ubiquinol-cytochrome c reductase complex assembly factor 3)
- GNPDA1 (glucosamine-6-phosphate deaminase 1)
- YDJC (YdjC chitooligosaccharide deacetylase homolog)
- MYL6 (myosin light chain 6)
- ECI1 (enoyl-CoA delta isomerase 1)
